Gene set: BRD-K90877053
Species: Homo sapiens
Database: Harmonizome dataset LINCS L1000 CMAP Chemical Perturbation Consensus Signatures
Set type: small molecule perturbation
Association: gene-small molecule associations by differential expression of gene following small molecule perturbation
Measurement: gene expression by L1000 assay

Increased expression (190):
NAA15, SLC26A2, WASHC5, NMD3, ACTB, GMCL1, PRNP, SQLE, GNAI3, STK17A, DYNC1LI2, AHCYL1, PPARG, SUCLG2, DUSP10, CHCHD3, ZBTB35, WIPI1, CDC50A, TM2D1, RTCA, AGAP1, GLRX, RPS6KA5, YES1,
NME7, MOSPD2, SDHD, GSTM4, RCBTB1, HEY2, CHST2, RNF170, MFN1, TFB2M, DCTN6, B3GNT2, SPRY1, MLLT10, CHD9, TAP2, PGRMC1, KCNK1, LMAN1, SCFD1, MFHAS1, UCHL5, MYCBP, ACADM, GNA11,
CLIP1, RIPK2, CALU, RBMS1, PURA, CD55, SPART, PTER, KIF5B, SOX4, RIDA, SDHB, RAB1A, TMEM126B, COQ10B, GTF2A2, TPRKB, RPS21, TRMT11, STX18, MAVS, KIF14, PCLAF, CNIH3, SLCO2B1,
RAB9A, MYLIP, FGA, EPS15, CLDND1, EMC2, SMNDC1, POLR2K, TXN, TFPI2, MATN2, PCDH17, RCHY1, NDUFV2, LAMTOR5, SRI, RHEBP1, MAGEA3, CAPN7, PPT2, BTG1, UQCRC2, MAP3K8, LAPTM4B, FZD6,
RABGGTB, C9orf78, SENP7, MRPL33, GDE1, SLC39A8, PGM1, SPIN1, LAMC1, ETFA, FGL1, CHRDL1, GNG12, ITGA4, PHKB, CLASRP, FOXO1, SIAH1, MAPK9, MCM2, DNAJC10, TSFM, GNG5, ANKS1A, KMT5B,
TMEM243, ALDH18A1, RBM7, SGCE, EIF3E, PRKRA, DLG1, LIG4, UBE2H, CMAHP, AKTIP, TMEM260, GCNT1, ATP6V1C1, SMIM8, TSC22D2, TXNRD1, ARL5A, ANXA7, PALLD, POT1, BAMBI, KTN1, CD200, NEAT1,
NOLC1, CP, ZNF706, UQCRQ, CSF1, HSPD1, PDHB, AIFM1, EMP1, RSRC1, ZSWIM1, SPATS2L, SLC25A40, NDUFS4, ARL2BP, UTP11, CD46, DNAAF2, SLC29A2, DYRK2, CDYL, TUT4, S100A6, FH, CTAGE9,
BTG3, TRIO, PTS, RDX, PAM, DPM1, FNDC3A, ADORA2B, PSMA3, MRPL13, C8orf44, UBE2D2, SCAMP1, RTRAF, MARCHF5

Decreased expression (301):
UTF1, CNOT9, SPECC1L, H1-5, LANCL2, DDX6, CELSR3, CDC25A, CNNM3, TEAD4, XRCC6, MYBL2, RFWD3, TUBGCP2, RANGAP1, POLDIP3, ZSCAN12, UTS2, ZC3H3, MCAT, RNF2, THOC5, BLM, PKMYT1, TTLL12,
KCTD15, KCNV2, H2BC14, FOXM1, P2RX2, CUX2, CHAF1A, PEPD, INTS15, THAP7, PRPF6, WDR25, DNMT3L, TBX5, SEC14L4, PSORS1C1, KIF22, BFSP2, TUBG2, ST8SIA2, DRG1, CCDC88A, PITPNB, HIRIP3, SIDT1,
KLHL18, ZGPAT, NOC4L, GPATCH1, FAM120C, MCM5, SRRD, EIF3L, CLSTN2, ANGPT4, MTG1, DDX41, TECR, CA5BP1, MBD3, TLX3, SNRPD3, RBM42, CRYBA1, PIAS4, SBNO1, BTNL2, ABCC8, H1-4, ASGR2,
CLSTN1, REPS2, SMARCB1, INTS1, ADGRB2, H2BC17, NACAD, PGPEP1, ANKEF1, REX1BD, HSPBP1, YJU2, CENPBD2P, REG1A, GTF2A1, MAGIX, WNT3, ZBTB48, ASCC2, MAZ, ILRUN, B3GALT1, SUGP1, NUDT1, VOPP1,
CNN2, PRKN, DDX56, RAB30, IP6K1, RECQL4, SCN1B, CCNK, PPP1R2C, GP9, SEMG1, CHRND, PTOV1, PES1, SMAD5-AS1, MRM3, H1-3, FBXL15, TAB1, ZBTB17, ECM1, ZNF16, RNF40, TBCD, ZNF142,
SLC4A3, OAZ3, GPRASP3, SPOCK1, TBL3, ZFP36L1, ARHGEF4, SCNM1, FBXL18, CNP, HBB, ZNF442, RPUSD2, POLR3B, TXN2, INPP5J, GUCY2D, PTPA, PLA2G6, GRIN2D, NCAPH2, SLC25A10, TP53AIP1, RGS11, SH3GL1,
REG1B, ATAD5, RNF187, POLD1, BAZ1B, TSSC4, RAD51, GALR1, SEC14L1P1, DCXR, LRRC3, ECEL1, ARPC4, PODXL2, MED16, ANAPC2, TUBB4A, PDE12, MAP3K10, SCN8A, SYNGR4, H3-4, ZNF544, WNT5B, ZDHHC4,
AEBP1, ADAR, ADAM11, POLRMT, NRDE2, OMP, SRRT, IFT122, MGAT1, ALG12, NR2C2, TACC3, FGFR4, GTSE1, HCRTR2, KMT2B, DNMT3B, RNF41, GDF3, CCHCR1, HGH1, CABIN1, UGGT1, CTAGE11P, SURF2,
PTPRK, NONO, TYMP, PTTG2, NUP214, CD300C, FOXH1, XAB2, DOT1L, CPNE6, GCAT, H2AP, ASCL2, FKBP8, TBC1D13, ZNF408, THY1, FKBP4, KCNH1, HACL2, GPR25, AKR7A3, NRBP1, PREB, BTBD7,
ERAL1, BRINP1, RBM14, LMF2, CCNF, NTN1, NKAIN1, GRK3, LMAN2L, TARBP2, NKX2-8, STAG3L4, NUCB1, CEND1, ENO2, ZNF471, CNNM1, SGF29, TRIM28, CHRNA4, POU2F3, RTCB, AMELX, ZNF79, CHKB,
DHFRP3, MCHR1, SPOUT1, FLAD1, L1TD1, MEPCE, SLC25A42, IRF3, KRT13, EIF5A2, MGAM, TRIM36, XKR8, CD4, ADGRV1, TMEM39B, CA10, GPS1, NSD1, CENPA, VAX2, TESK1, PPP2R3B, LINC01587, POLE,
ASB1, GABRA3, NPBWR2, PITPNC1, NCAPG, HGS, SF3B3, PPY2P, RIBC2, FAM169A, GFRA2, SRSF6, KPTN, TRAIP, RHOG, CSTF1, NPRL3, LIN28A, KCTD2, PLXNB2, SPI1, UBE2C, LRP3, SRY, PDE11A,
DGCR8
